TNFSF11 (RANKL)_human_monocyte-derived macrophage_GSE72292_ligand:239
Homo sapiens, Enrichr library Ligand Perturbations from GEO

Study: GSE72292
Set type: genes differentially expressed after treatment with a ligand
Resource: http://www.ncbi.nlm.nih.gov/geo/

Up-regulated or higher (316):
AADACL2, ABTB3, ACSBG1, ACSL1, ACVR2A, ADAMTS14, ADCYAP1R1, ADORA2A, AICDA, AK4, AMPD3, AMZ1, APOBEC3A, APOL3, ARHGAP24, ARNT2, ARSF, ATF5, BARHL2, BEAN1, BEND2, BEND5, BIRC3, C17orf58, C6orf52,
CABYR, CAMK1G, CARD10, CCDC28B, CCL17, CCL5, CD274, CD38, CD40, CD70, CD80, CDC42EP2, CDH13, CDY2A, CFAP161, CH25H, CHST2, CLDN1, CLEC4D, CLEC4E, CLEC5A, CNN1, COXFA4L3, CPLX3, CRIM1,
CTNNA3, CTNND2, CXCL1, CXCL10, CXCL11, CXCL14, CXCL2, CXCL3, CXCL5, CXCL6, CXCL8, CXCL9, CXCR4, CXorf65, CYP11A1, CYP27B1, CYP4F8, CYP4Z1, CYP7B1, CYTIP, DCANP1, DGAT2, DIXDC1, DLGAP1, DMP1,
DMPK, DNAJC5G, DOCK9, DOK5, DPP4, DUSP16, EBI3, ECSCR, EGLN3, EHF, ELOVL7, EML1, ENO2, ENTHD1, EPHB3, ETV3L, ETV7, EXD1, EXT1, FANCD2OS, FCAR, FEZ1, FHDC1, FILIP1L, FMO1,
FNDC4, FZD7, G0S2, GALNT16, GHRL, GJB2, GLDC, GLIS3, GLYATL2, GP1BA, GP1BB, GPR68, GPRASP1, GRHL1, GSTO2, GUCY1B1, H2AC19, H2BC18, HCAR3, HIVEP1, HOXB8, HSD17B3, HSH2D, HTN1, HTR1A,
IDO1, IFI44L, IFIH1, IFIT1, IFIT2, IFIT3, IL18R1, IL1B, IL1R2, IL2RA, IL32, IL3RA, IL4I1, IL6, IL7R, ISG20, JAG2, JCAD, KCNH8, KLK15, KLKB1, KRT72, KYNU, LAD1, LAMP3,
LCE1E, LGALS2, LHX2, LINC00589, LINC00593, LINC00622, LINC00663, LINC00926, LINC00937, LINC01016, LINC01127, LINC01346, LOC100128175, LOC100130193, LOC100130920, LOC100288911, LOC100505984, LOC100506634, LOC100507351, LOC154761, LOC643201, LOC730101, LPAR1, LRCH1, LRRC10B,
LRRC32, LRRC43, LYPD3, MACC1, MAMLD1, MAP3K14, MAPK11, MARCKSL1, MBD3L2, MCOLN2, MED12L, MIR155HG, MISP, MMP1, MMP25, MTMR7, MX1, MYO3A, NAMPT, NBPF22P, NFE2L3, NFKB2, NFKBIE, NID2, NKAPL,
NLRP9, NMT2, NOVA2, NOX5, NPTX2, NTN1, NUDT16L1, OASL, OLR1, OPTN, OR10J3, OR52K2, OR5P2, OR8D1, P3H2, PABPC4L, PARM1, PCDHB11, PDE6H, PDGFRB, PDGFRL, PGLYRP1, PHLDB3, PKNOX2, PLAT,
PLPP4, PLXNA1, PPDPFL, PPP1R1B, PROC, PRR16, PRSS35, PTCD3, PTPN5, RBMY1E, RELB, RHCG, RNF19B, RSAD2, RTL3, RYR3, S100A3, S100A8, S1PR3, SAMD14, SEMA3A, SERPINB2, SERPINB7, SERPIND1, SGPP2,
SGTB, SLAMF1, SLC12A8, SLC13A3, SLC16A10, SLC1A3, SLC26A9, SLC2A6, SLC35F2, SLC43A2, SLC7A11, SLC9B2, SLITRK5, SMG8, SMURF2, SOD2, SPARCL1, SPATA17, SPIC, SPINK1, SPZ1, SRGN, STAB2, STARD13-AS, STAT4,
TAAR1, TAFA4, TAFA5, TARP, TDRD1, TENM4, TENT5D, THBS1, TM4SF1, TMEFF1, TMEM132D, TMEM255A, TMPRSS11F, TNFAIP3, TNFAIP6, TNFRSF18, TNFRSF4, TNFRSF9, TNIP3, TPO, TRAF1, TRPC3, TSLIG3B, TXLNB, UCP1,
UNC13A, UPK3A, VAMP1, VCAM1, VEGFD, VIP, VN1R1, VN1R5, VSNL1, VWC2L, WNT10B, WNT5A, WWC1, ZBED10P, ZIK1, ZNF239

Down-regulated or lower (283):
PLPPR3, SCRT2, TEX35, CHRNB4, ARHGEF35, ANKRD35, LYVE1, LGALS12, CIROZ, SLC35F3, PAGE2B, DTL, TMC3, STK24-AS1, PDE2A, PDZD2, CHST3, PRKCQ, GFPT2, LOC729970, PRR5L, LMCD1, CDCA7L, OR2L13, OR1Q1,
IGFBP4, TSKS, OR1F1, RGS7BP, CC2D2A, RNF152, PSKH2, SLC35G1, CFAP47, CDCA7, LOC100506253, RNU12, PLAAT3, MNDA, BSN-DT, MAGEC1, RNF150, FOXR1, ESX1, PPL, CKMT1A, EEF1A2, TEX38, MEIOB, LOC100132363,
LYPD6, SCN2A, KIAA1654, ADRB1, C16orf82, APCDD1, MARCHF10, CDC25A, FANCE, LOC101929762, PRM1, IGKV1-5, MCM2, RXRG, SV2B, SLC12A5, ENTREP2, CCDC178, FPR1, ALK, MT1F, HAPLN3, SELE, COL15A1, LINC00221,
ZNF703, WBP2NL, CLTCL1, KBTBD12, SHOC1, LRRC36, KLF3-AS1, LYPD8, BANF2, SLC25A2, FLJ25715, FAM169BP, PLEKHN1, ART5, LINC01600, CA14, FAM111B, PPP1R1C, GLYATL1, CYP2B7P, BAALC-AS2, H1-9P, BRME1, KCNN1, TPTE2P1,
TEDC2, MARCHF11, LPAR4, CES1P1, OVCH1-AS1, LCE3D, RPE65, LOC100129447, PAGE1, DLX6, PCDH12, LYPD5, MAK, CT47B1, CORO1A, TEX36-AS1, TTC29, MIR1245A, COL9A3, CDC6, DYNAP, DHRS4-AS1, PPIL6, PALM3, SMIM9,
KCNH5, SLC23A1, ZNF367, FAHD2CP, CD177, GIP, TNP1, LINC00506, SIDT1, TUB, MAPK8IP3, NRXN2, CDH16, MC3R, NFE2, LRRC45, ZP3, DLGAP1-AS4, CDX4, DCLK3, ANKRD20A11P, CRIPTO, SLC34A1, CALML6, ANKRD19P,
CAPN11, LRATD2, L1TD1, LINC00347, SLURP1, MYL11, PRO2214, CCNE2, ADORA2B, XCL2, DBNDD1, WNT2B, CDT1, GARIN1B, S100A1, FGF17, ANKRD20A8P, PPP1R14D, FAM222A, ANKRD18B, NEUROD6, MYB, KCNJ9, LY6G6E, PHACTR1,
DSG2, LYPD2, ETV1, ABCB9, ZFP37, RIBC2, SLC26A3, EHBP1L1, ABCG1, LINC02210, FRAT1, STYXL2, SVOPL, KCNK1, MGAT4C, H2AC1, IFNA10, SULF1, KRABD1, TEX36, S100A14, DAO, CHAF1B, P2RY8, H1-6,
TTN, ENC1, FKSG29, FLJ00290, PLLP, TRIM17, PART1, LINC01121, RGN, LOC642620, SFN, LOC101927305, CDH20, MAGEA4, OFCC1, HTR1F, PRO1483, MND1, GLS2, KLRD1, SYBU, SFTPD, ISL2, CTAG1A, CACNA2D3,
LOC101928784, CCL27, TRPV6, SULT1B1, MYH4, ARL10, EWSAT1, LOC100129476, DLG5, SCAMP5, PPBPP2, SLC6A11, JPH1, TRHDE, ENAM, PRDM14, P3H4, LOC100507388, STX1B, RAET1E-AS1, UMODL1, ROBO4, KRT36, AGTPBP1, ABCG4,
RIPPLY1, MCM3, SH2D3A, ZNF311, TMEM270, TRIM45, CASC11, MT1JP, LCN12, ZFP2, ELOVL3, IRAG1, DIAPH2-AS1, FUT3, QRICH2, ADRB2, SHBG, OSBPL7, GAD2, ADAMTS5, IVL, AOC3, CEACAM8, CYP46A1, GABRE,
NPM2, LOC100130654, TMPRSS15, USH2A, DNAI2, UGT2B28, RBIS, ARRDC5
